Gene list: GSE226249 5 V 8 PIRFENIDONE HUMAN
Species: Homo sapiens
Database: Enrichr library RummaGEO DrugPerturbations 2025
Study: GSE226249
Set type: genes differentially expressed after treatment with a drug or compound
Resource: https://rummageo.com/

Up-regulated or higher (702):
ABAT, ABCA1, ABCA6, ABCA8, ACAA2, ACCS, ACD, ACKR4, ACP5, ACSF2, ADA, ADAM12, ADAMTS12, ADGRL2, ADHFE1, ADI1, AFF4, AHR, AK4, AKR1C3, ALCAM, ALDH1A1, ALDH1A3, ALDH3A1, ALDOC,
AMIGO1, AMY2B, ANKRD1, ANKRD29, ANKRD44, ANO4, ANTXR1, ANXA4, ANXA5, ANXA6, AOC3, AP1G2, AP1S1, AP2M1, APBB1IP, APBB3, APLP2, APOLD1, APP, AQP11, ARAP2, ARHGAP9, ARHGEF26, ARHGEF35, ARHGEF5,
ARID4A, ARL14EP, ARL6IP5, ARLN, ARMC9, ARMCX3, ASAH1, ASAP1, ATL1, ATOSA, ATP10D, ATP1A3, ATP1A4, ATP2C1, ATP6AP2, ATP6V0E1, ATP6V1A, ATRAID, ATRN, ATXN7L3B, B2M, B4GALT1, BACE1, BAIAP2L1, BBS7,
BCL11B, BDH2, BDNF, BEST1, BEX2, BICC1, BICD1, BLCAP, BNIP3, BORCS7, BPNT1, BRD2, BTG2, C14orf132, C17orf113, C21orf91, C6orf89, C7orf25, CA12, CACNA1F, CACNA2D1, CADM2, CALR, CAMK1D, CANX,
CARD6, CARMIL1, CASK, CASS4, CBX7, CCDC144A, CCDC152, CCDC169, CCDC32, CCDC85A, CCL2, CCL28, CCNB1IP1, CCND2, CCNG2, CCPG1, CD177, CD36, CD44, CD46, CD74, CDH10, CDH11, CDH6, CDK15,
CDK2AP1, CEMIP2, CERS6, CFAP263, CFB, CHGA, CHI3L1, CHMP4C, CHST15, CHSY1, CLEC14A, CLIC6, CLIP3, CMBL, CMYA5, CNTN3, COL6A6, COL8A1, COPA, COPG2, COQ5, COX7A2L, CPE, CPEB4, CPXM2,
CRABP2, CRACD, CRACR2A, CREG1, CRLF1, CRYBB2, CSRNP3, CSTA, CTBS, CTSA, CTSK, CUL4B, CYB561, CYB5R1, CYBRD1, CYP1B1, CYP2U1, CYRIA, DAAM1, DACT1, DAPK1, DCUN1D4, DDX3Y, DENND10, DIO2,
DIPK1A, DISC1, DKK1, DNAI3, DNAJB11, DNAJC15, DNAJC22, DNAJC6, DNASE1L1, DOCK11, DOCK7, DOCK8, DOK6, DPH3, DPP4, DSCAM, DSE, DSPP, DUSP2, DZIP3, ECM1, EEF1A1, EEF1G, EFEMP1, EFNA1,
EFNB2, EIF1AY, EIF3C, EIF5AL1, ELL2, EML4, ENTPD3, ENTPD4, EPAS1, EPDR1, EPHA4, EPS15, ERCC6, ERGIC3, ERV3-1, ETFRF1, EYA2, F11R, F2RL1, FAM120B, FAM174B, FAM229B, FAM8A1, FAT3, FBN1,
FBXL20, FBXO41, FBXW8, FDFT1, FGF13, FGF7, FHIP2A, FKBP9, FLRT1, FMN2, FMNL1, FMOD, FNDC1, FOXO3, FRG2C, FTCDNL1, FXYD3, FZD4, FZD6, GABARAP, GABRE, GALC, GALNT10, GALNT18, GALNT5,
GAS7, GATA2, GBA1, GBE1, GCNT1, GHITM, GLB1, GLG1, GLMN, GLMP, GLRX, GLT8D1, GM2A, GNS, GOLGA8A, GOLGA8B, GOPC, GPAM, GPAT2, GPC4, GPC6, GPNMB, GPR12, GPR63, GPRC5B,
GPX3, GREM2, GRHL1, GRIA3, GRM2, GSDMA, GSE1, GSTA4, GSTM1, GSTT2B, GTSF1, GYPE, GYS1, GZMM, H2AC6, H2BC21, H6PD, HABP4, HDLBP, HEATR5A, HEG1, HEPH, HERPUD1, HEXA, HGSNAT,
HIBADH, HIF1A, HLA-B, HLA-DPA1, HMGCL, HNRNPC, HOMER2, HOXA5, HOXA7, HOXC4, HOXC8, HSD11B1, HSPA5, HTRA4, HYOU1, ID2, ID3, ID4, IDH1, IFI27L1, IFI30, IGF2, IGFBP4, IGFN1, IGSF10,
IL7R, INKA2, INPP4B, ISLR, ITGAV, ITM2B, ITPR1, JAK1, JCHAIN, JHY, KANK1, KAZALD1, KCNC4, KDM3A, KDM5B, KDM5D, KIF1B, KIRREL2, KITLG, KYAT3, LACTB, LAMA1, LAMA2, LAMA4, LAMB1,
LAMC1, LAMP2, LAYN, LIMA1, LIMCH1, LIMK2, LIMS1, LMO7, LOX, LOXL3, LRP6, LSAMP, LY9, MAGEH1, MANBAL, MAOB, MAP1B, MARCKS, MASP1, MBNL2, MCM6, MEIS1, METAP1, MEX3A, MFAP5,
MFSD1, MGAM, MGST1, MIA3, MICA, MICU1, MILR1, MKRN3, MKX, MLLT3, MMAB, MMP12, MOCOS, MOSPD2, MPPE1, MRI1, MSI2, MT1B, MUSK, MXI1, MXRA5, MXRA7, MYO1D, MYOM2, NABP1,
NARS1, NBAS, NBR1, NCOA2, NCOA7, NCSTN, NDFIP2, NDN, NDUFB5, NDUFC2, NDUFS5, NEO1, NFASC, NFE2L1, NID2, NIPAL1, NIPSNAP1, NIPSNAP3A, NKX3-2, NLGN4X, NLGN4Y, NMT2, NNT, NOM1, NOMO1,
NOMO2, NOX1, NPIPB15, NSF, NTNG2, NTS, OLFML1, OR1L8, OS9, OSMR, OSTC, OTULINL, P4HA1, PAMR1, PAPPA, PAPSS2, PATJ, PCDH10, PCDH18, PCDHB12, PCDHB16, PCDHGA2, PCSK2, PCYOX1L, PDE3B,
PDIA6, PDPN, PDPR, PDZRN3, PENK, PFKFB2, PGAP4, PGK1, PGK2, PGM5, PGPEP1, PGRMC1, PHF21A, PHLDB2, PHYKPL, PIK3C3, PIK3IP1, PIK3R1, PIP4K2C, PIP5K1A, PJA2, PLA2G12A, PLA2R1, PLCL1, PLG,
PLOD2, PLPP4, PLPP5, PLPPR4, PM20D1, PMS2, PNKD, PNPO, PNRC1, POLR2A, PON2, POSTN, PPFIA4, PPIF, PPP1R2, PPP1R3C, PPP1R3D, PRMT6, PRNP, PRPF40B, PRPS1L1, PRR16, PRR5L, PSG3, PSG4,
PSG9, PTGES, PTPN13, PTPRB, PTPRC, PTPRD, PTPRJ, PTPRN, RAB27A, RAB29, RAB5B, RARRES1, RASL10B, RASSF4, RCN1, RECK, RFX7, RHOBTB3, RIOK3, RIPK4, RMI2, RMND5A, RNASET2, RND3, RNF167,
RNPEP, RPGRIP1, RPL12, RPL39L, RPN2, RPS14, RPS4Y1, RSPO3, RSPO4, RSRP1, RUNX3, RWDD2A, S100A4, S100B, SAMD5, SARAF, SAT2, SCD5, SCG2, SCG5, SCGB2B2, SCML1, SCN2A, SCPEP1, SEC24C,
SEC31A, SEC31B, SEL1L, SELENOP, SERPINB9, SERPINF1, SERPING1, SESN3, SFRP1, SFRP4, SGCD, SGTB, SH3BGRL, SH3BP5, SKAP2, SLC10A6, SLC16A14, SLC16A2, SLC16A7, SLC18B1, SLC25A15, SLC29A3, SLC30A1, SLC31A1, SLC38A7,
SLC39A8, SLC43A2, SLC6A13, SLFN5, SLPI, SMAD9, SNRPN, SNX19, SNX32, SPEGNB, SRPRA, SRXN1, SSTR1, STARD8, STAT2, STK38, STXBP6, SULF1, SUMF2, SURF1, SYCP2, SYT14, SYT15B, SYTL4, TAF13,
TANC1, TANC2, TAS2R14, TAX1BP1, TBC1D10C, TBC1D23, TBC1D4, TBC1D7, TBCEL, TBX18, TBX5, TCAF1, TCN2, TCTA, TCTN3, TECRL, TENM2, TENM3, TENT5A, TEX2, TGM2, TIMP3, TLR4, TM2D1, TMEM119,
TMEM170B, TMEM179B, TMEM192, TMEM230, TMEM237, TMEM59, TMEM9B, TMTC2, TNFRSF21, TNIK, TOB1, TOMM20, TOR3A, TP53INP1, TPD52, TPRG1L, TPST1, TPT1, TPTE, TRAM1, TRAPPC4, TRIM58, TRMT9B, TRO, TSHZ2,
TSKU, TSPAN32, TSPYL2, TTLL3, TTPAL, TUBA1A, TUBA4B, TUBB8, TULP3, TUSC3, UBE4B, UBFD1, UCHL1, UNC5C, USP9Y, UTY, VAMP7, VAMP8, VCAN, VDR, VKORC1, VPS39, VPS41, VPS53, VTI1B,
WARS2, WDR97, WNT11, WSCD1, WWC2, XPNPEP3, XYLT1, YIPF4, YPEL2, ZFY, ZFYVE9, ZIC4, ZKSCAN2, ZKSCAN8, ZNF160, ZNF229, ZNF285, ZNF391, ZNF415, ZNF417, ZNF525, ZNF528, ZNF605, ZNF717, ZNF883,
ZP3, ZRANB2

Down-regulated or lower (612):
ABCA3, ABCC4, ABL1, ABR, ACER2, ACOX3, ACTR5, ADA2, ADARB1, ADGRB3, ADGRG6, ADGRL4, ADH7, ADPRHL1, AEN, AGAP1, AK5, AKT3, AMOTL1, ANKLE2, ANKRD40, AP1S2, APBA2, APCDD1, APCDD1L,
APOL2, APPL2, ARF6, ARHGAP22, ARHGAP42, ARHGDIB, ARHGEF40, ARL17B, ARPC5L, ARPP19, ASAP2, ASF1B, ATE1, ATG16L2, ATG5, AURKB, AXL, B3GNT5, B4GALNT1, BANF1, BCL11B, BCL2, BCL7A, BHMT2, BIRC5,
BMAL2, BMF, BOLA2B, BRINP3, BRIP1, BUB3, C10orf88, C4A, CADPS, CALCOCO2, CAPN2, CASC3, CBL, CBR1, CCDC125, CCDC3, CCNI, CCZ1B, CD4, CD47, CD9, CDCA5, CDCA8, CDH13, CDH4,
CDK11A, CDK7, CDK9, CDO1, CDRT4, CDYL, CENPK, CENPO, CEP15, CEP89, CFAP141, CHMP7, CHRAC1, CHRDL2, CHRNB3, CHRNB4, CHRNE, CITED4, CLDN4, CLU, CMC2, CMTM3, CMTM4, CNRIP1, CNTROB,
COL4A6, COL7A1, CORIN, CORO1C, COX11, CPNE2, CPSF4, CPT1A, CREB3L2, CSNK2A3, CTNNA2, CTPS1, CTSZ, CXCL10, DAXX, DAZAP1, DBNDD2, DCD, DCN, DCPS, DDIT4L, DDX11, DDX39A, DDX3X, DDX51,
DDX59, DDX60, DEMA1, DENND2A, DESI2, DHX58, DNAAF4, DNAJB1, DNAJB6, DNMT1, DOCK10, DOCK9, DPT, DPYSL3, DR1, DRC8, DSG2, DUS4L-BCAP29, DUSP7, E2F7, ECHDC3, EGFLAM, EHBP1L1, EHD4, EIF1AX,
EIF2AK4, EIF2S3B, ELAVL1, ELFN2, EML1, EMP3, ENC1, ENO1, ENPP1, ENTPD6, EPB41L3, ERAP2, ERCC1, EREG, ERH, ESD, ESPL1, ETS2, ETV4, EVA1A, EXO5, F2RL2, FAM180A, FANCA, FCER1G,
FCGR2C, FCRLB, FEM1C, FERMT1, FGF5, FJX1, FLII, FMNL3, FOSL1, FOXE1, FOXJ3, FOXK2, FOXM1, FOXP1, FRMD4A, FTSJ1, GABBR2, GABPB1, GALNT6, GALNT9, GINS3, GJA3, GJD3, GLI3, GLRB,
GLTP, GMNN, GNPAT, GNPDA1, GNPNAT1, GPATCH2L, GPSM2, GSAP, GSTM3, GSTT1, GTF2H2, GTF3C5, GTPBP3, GTSE1, H3-3B, HAUS4, HDAC1, HERC6, HIP1, HIPK2, HIRA, HMGA1, HMGA2, HMOX2, HNRNPDL,
HNRNPM, HOOK3, HOXB2, HOXB6, HOXB7, HOXB8, HS3ST3A1, HTRA2, ICA1L, IFIT1, IFIT2, IFIT3, IFIT5, IFRD2, IGF2BP1, IGF2BP3, IGFBP7, IL15RA, IL17RC, IL1R1, IL31RA, ILK, IMP4, INPP5A, INPP5D,
IRAK1BP1, IRF2BP2, ISG15, ITGA1, ITGA3, ITGB3, JCAD, KAT2A, KATNA1, KCNA3, KCNH8, KCNMA1, KCNQ5, KCNS3, KCTD8, KDM5C, KDM6A, KDR, KDSR, KIAA1671, KICS2, KIF18B, KIF21A, KIFC1, KLF6,
KRT15, LBR, LCE2A, LDLR, LIAT1, LIN9, LMNB2, LPGAT1, LRCH1, LRIG3, LRRC15, LRRC45, LRRFIP1, LRRN1, LUZP1, MAD2L1BP, MALSU1, MAML3, MAMLD1, MAP3K20, MARCHF4, MAST2, MAT2A, MCM7, MCUR1,
MEAF6, MEAK7, MED13L, MEF2A, MERTK, METTL1, MFAP4, MFSD2B, MFSD6, MGLL, MICAL2, MLKL, MLPH, MLXIP, MOB1A, MRGBP, MRPS6, MSL3, MSX1, MT2A, MTMR12, MTSS1, MYD88, MYEF2, MYOCD,
NAA10, NBPF1, NBPF26, NBPF8, NCAM1, NCF2, NCOA5, NDP, NDUFV3, NEDD9, NEK4, NES, NETO2, NFKB1, NHSL1, NIBAN1, NOX5, NRG1, NRGN, NRIP3, NRM, NSD2, NTAQ1, NUDT21, NUP62,
NUP88, NUP93, NXPH2, OXA1L, PAPSS1, PAQR8, PARP12, PARP8, PARVB, PAX6, PCBP2, PCID2, PDAP1, PDGFC, PDGFRA, PDIA4, PDZD8, PGAM5, PGR, PHB1, PHC2, PHGDH, PHKB, PITPNM3, PKP1,
PLAAT3, PLAT, PLK1, PLPBP, PLS3, PMAIP1, PMM2, PNO1, POC1A, POLM, POLR1G, POLRMT, PPP2R3A, PRDM8, PRPF38B, PRR11, PRSS3, PRSS58, PRXL2B, PSMC4, PSMD3, PTGDR2, PTPRU, PUDP, PURA,
PWWP2A, PWWP3A, PXDN, QDPR, QSOX2, QTRT2, RAB38, RABGEF1, RAD23A, RANBP1, RANBP17, RAP1GAP2, RAP2B, RAPGEF3, RASA3, RASIP1, RASSF3, RBM14-RBM4, RBM15, RBM23, RBM46, RELN, RGS17, RGS20, RNASE1,
RNASEH2A, RNF114, RNF13, RNF135, RNF220, RNF222, RORB, RPIA, RPL22L1, RPL39, RPL9, RPS4X, RPS6KA3, RRP9, RRS1, RTN4, RUBCN, RUNX1, S100A10, SACK1D, SACS, SAE1, SAMD4A, SAMHD1, SAPCD2,
SCAMP5, SCARA3, SCGB3A2, SCRN1, SDC1, SEC14L3, SEMA5A, SEMA7A, SEPTIN6, SERBP1, SERTAD4, SF3A1, SF3B4, SFMBT2, SH3BP5L, SH3TC1, SHPK, SHTN1, SIPA1L2, SIPA1L3, SIX1, SKA1, SLC22A4, SLC24A3, SLC25A10,
SLC25A19, SLC25A21, SLC25A5, SLC35E4, SLC41A2, SLC6A6, SLC7A2, SMAGP, SMARCD1, SMIM19, SMIM29, SMOC1, SMYD5, SNCAIP, SNED1, SNRPE, SOCS3, SORL1, SPATS2L, SPCS3, SPECC1, SPESP1, SPTLC2, SRSF2, SRSF4,
SSR3, STARD3NL, STAT5B, STEAP3, STK17B, STK32B, STK39, STK4, STMN3, STX1A, STX2, SUMO2, SUV39H1, SYAP1, SYCE1, SYNJ2, SYNM, SYTL2, TACC2, TAF4, TAF5L, TAF8, TAGLN2, TARS3, TBC1D1,
TBC1D3D, TBC1D8, TBX3, TBXAS1, TCEA3, TCP11, TDRD1, TEK, TFAM, TFAP4, TGFBRAP1, THAP11, THNSL2, TIMCC, TLCD3A, TMCC3, TMED8, TMEFF2, TMEM109, TMEM176B, TMEM44, TMOD1, TNFAIP3, TNFRSF11A, TNFRSF19,
TNXB, TOX2, TP53BP2, TPD52L2, TRIM47, TRIM65, TRMT112, TSC22D1, TSPAN33, TTL, TUBA1B, TUBB, TUBB4B, TUBG1, TUBGCP3, TXLNG, TXNDC11, U2AF1, UBALD2, UBASH3B, UBE2D2, UBE2F, UBE2I, UBE2L3, UBE2M,
UBL3, UBTF, UCK1, UGDH, UHRF1, UMPS, URB2, USP13, USP48, VANGL1, WASHC2C, WDR20, WDR5, WNT5A, XIRP1, XPOT, XTBD1, YEATS4, YJU2, YWHAH, YWHAZ, ZBTB21, ZDHHC18, ZDHHC21, ZFX,
ZNF100, ZNF205, ZNF239, ZNF266, ZNF518B, ZNF652, ZNF672, ZNF678, ZNF718, ZNF853, ZNRF3, ZYG11B
